Organism: Homo sapiens
Source: Enrichr library LINCS L1000 Chem Pert
Set type: genes differentially expressed after treatment with a drug or compound
Resource: https://clue.io/

Up-regulated or higher (129):
CD55, WIPI1, LIMA1, ADO, ERBB2, KRT19, BACE2, TNFSF10, FOXN3, H2AC25, SPINK1, S100A14, BST2, SIDT2, ARMCX1, MAFF, HBP1, IRS2, ZNF395, DAB2, LGALS3, PHYH, HPGD, DUSP10, ORAI3,
PKP4, IFI44L, DYNLT3, RAB40B, IFI27, AMIGO2, TACSTD2, RPS4Y1, TXNIP, MACF1, CEP68, YPEL5, ASAH1, DNAJC6, WDTC1, DEGS1, JMJD1C, MXI1, CCNG2, CDK19, RPL38, FOXO4, HLA-E, SLC44A4, TSPAN13,
SLC1A4, SEL1L3, ABCC3, LDLR, NQO1, BEX4, GLS, EFNA1, SGK1, MX1, OAS1, TST, RAP1GAP, SST, MTSS1, ALDOC, EDN1, SQSTM1, IFITM1, LGALS3BP, AZGP1, ANXA4, ATXN1, MMP7, SOX4,
IFI6, TUBA1A, APOD, ACBD3, EAPP, ERBB3, GSN, MAGED2, MAOA, DDX42, PLEKHF2, SLC2A10, MOAP1, PDGFC, EEF1A2, VAT1, GALNT6, IDS, PRUNE2, MBNL2, N4BP2L2, CHN2, ISG15, SPTSSA, PDZK1IP1,
SLC30A1, QPCT, PINK1, BAZ2B, FAM13B, MGLL, RPS11, TMC5, PIK3IP1, MX2, HOOK2, QPRT, SLC1A1, FXYD3, IFIT1, AGR2, TOX3, IGBP1, IRF9, GAB2, MVP, AKR1C3, ALCAM, HSD17B11, MLPH,
DSP, FDFT1, CD44, PLCB4

Down-regulated or lower (72):
ANP32E, AURKA, BAG2, BCAT1, BIRC5, BOP1, BUB1, CAV1, CCL4, CCL5, CCNA2, CCNF, CD320, CD38, CDC20, CDC25A, CDC6, CXCL9, CYCS, DBF4, EFEMP1, EXOSC2, EZH2, FKBP11, FOSL1,
FOXM1, GAL, GBP1, GCH1, GINS4, GJA1, GRWD1, GZMK, HLA-DQA1, HLA-DQB1, HMGB2, HYOU1, ID1, IDO1, IGFBP5, LMNB1, LOX, MCL1, MCM10, MRPS2, MYBL2, MYLK, NOLC1, ODC1, ORM1,
PBK, PEX3, PLK1, PLTP, POLD2, POU4F1, PRF1, PSAT1, PSPH, PTX3, RCAN1, RFC3, RFC5, RPA3, S100A8, S100A9, SPAG5, SPARCL1, SRM, STC1, TMEM158, UBE2S

Set: LJP006 HT29 24H-GSK-1904529A-10
